Silenced gene: RNF139
Species: Homo sapiens
Database: CM4AI KOLF21J CRISPRi Gene Perturbation Atlas, Harmonizome

Up-regulated genes (192):
SIGLECL1, HBM, ARL14EP, KIAA1755, FAM3D, MAGED4, PLA2G3, KLHL41, EIF2S3B, PGAM1, DYNLL2, MOV10L1, IZUMO1R, RPL7A, TYRP1, SCRT1, TACSTD2, HSD17B2, ASB17, NLRP8, CLCN5, CYP24A1, PPDPFL, PALMD, SLC28A2,
SEC23B, LSM14A, SLC45A2, NPC1L1, ANKRD11, KIF5A, ZNF843, ERVH48-1, HK3, TEX13B, AZGP1, ZDHHC11B, ALLC, CX3CR1, C1orf232, PCNP, ZMYND10, COXFA4L3, ITGAD, GALNTL6, LGSN, SLN, POU3F3, ESX1, NCR3,
SMIM22, ZNF74, COPG1, CLDN22, SHISA6, SLC10A5, GDF10, IL19, CASQ2, RIMBP3C, AKR1B15, FAM246C, STRA8, PTPRC, FAM81B, MGAT4D, URAD, MSX2, ASB9, ASGR1, CHRNA5, KCNU1, BRD3, DLX2, NTN1,
LOC124903317, RNASE7, ADH1A, CIBAR2, KCNA1, GREM1, CAPN9, TAAR2, SENP7, ZNF541, CARD18, GPRIN2, HHATL, TMEM59L, POU4F1, CSRP3, RCCD1, DNASE2B, SCPEP1, TANGO2, CSE1L, NPIPA3, PLD2, ESPNL, NHLRC1,
CLEC4D, HERC4, ANXA8, SLC7A4, RFTN1, TLR10, BNIP5, SPATA6L, GAB4, NGFR, OTUD6A, CCDC159, TBXT, CELA1, BDKRB1, SMIM5, ABCC6, PCDHGA4, RTP3, MRGPRE, RFPL3, PMP2, TMEM63B, CAMP, TNFRSF13B,
SIGLEC6, TIGAR, OCSTAMP, DLX6, A3GALT2, OR52E5, CATIP, CIB3, LST1, SBK3, GLTPD2, COPZ2, KLLN, S100B, SLC28A3, FAM90A26, EHMT1, RSPO1, SCGB1A1, FMR1NB, POSTN, SLC6A4, CLEC18B, AGO3, BRD3OS,
OAS2, CBX7, ANXA10, PLAAT2, PHACTR3, GNG5B, DNAH2, CLCA2, PRX, ATOH1, QSER1, RPAIN, OR1R1, TMEM276-ZFTRAF1, PRMT8, PAX6, UMODL1, UGT1A9, PHYKPL, NEURL2, OR5A1, NR5A1, BMP2, TTK, CATSPERH,
UCN2, PLEKHA8, CCDC166, HHIPL2, CIMIP4, ALKBH3, OR6P1, COMMD6, ADAM29, IFITM3, ACRV1, MIOX, BSX, TMEM161B, XPO5, CCL5, PNOC
